Pimecrolimus
Homo sapiens, Enrichr library LINCS L1000 Chem Pert Consensus Sigs

Set type: genes differentially expressed after treatment with a drug or compound
Resource: https://maayanlab.cloud/sigcom-lincs/#/Download

Up-regulated or higher (245):
JCHAIN, TCIM, GPR137B, CCNI, PLAAT3, ANK3, MRPL39, ADGRG6, AMIGO2, PGAM1, SLC38A1, THBS2, SYT1, PTGER3, RUFY2, TPD52, DKK3, ADH5, GSDMB, LIMCH1, F2RL1, TYRP1, FAT4, NDUFB4, BPHL,
DEGS1, RETREG1, PPP1R1A, LOXL2, GLT8D2, ST6GALNAC5, ACKR3, TAOK1, KMO, KRT20, FABP4, FCGR2B, ATP7B, TOX3, PPA2, HSD17B2, VDR, CYFIP2, ZIC1, TMEM45A, MAF, TBC1D9, TSC22D2, ASPN, ITGA4,
ARNT2, CEACAM7, EPB41L4B, PIP, LPCAT1, GPX2, CXCL14, PTPN13, SLC12A2, P4HA1, CARMIL1, CNIH4, CPB1, RCAN2, TENT4A, PCSK6, FXYD3, PDGFD, MAOA, DKK2, HPGD, STS, HOXB6, DAPK1, DCN,
CYTIP, CEMIP, MAN2A1, HABP2, CRABP1, CALB1, MYL9, AHR, DNAJC12, ANK2, DEFB1, MMP1, MXRA5, HOXB7, EGR2, MAST2, ABCA8, PTGIS, ANXA10, LAMP5, RGS3, COL10A1, THBS1, KLRB1, FOXF1,
CD36, FEZ1, ACOT9, HAL, RARRES2, XPO7, FGFR2, NVL, LIMA1, SHC1, MFAP5, GYG2, SLC3A1, MAB21L2, ARMCX2, DPYSL3, SLCO3A1, EGLN3, MMP3, ATXN1, CD99, CAV2, ZNF217, AIDA, FKBP4,
PAPSS2, CEACAM6, UGT2B17, CTSC, HOXC6, PPARG, SEL1L3, TMEM255A, MPDZ, LSM5, MYO1D, DNAJA3, GPNMB, MYO1B, LUM, C9, OSBPL8, SLC25A14, EVI2A, NTAN1, NNMT, PRKACB, CTSK, AKR1C2, PLAT,
DCLK1, GREM1, NEDD9, DCTN3, ALDOB, TLN1, SLC1A1, ADH1B, EPHA3, GCH1, LGALS4, CEACAM5, MELK, FBN1, SDC1, SEMA3C, SH3BGRL3, BANK1, NELL2, DIPK1A, EXT1, SEMA6A, FANCG, CHP2, COL14A1,
HSD17B6, NRIP1, TESK1, FBXO28, CFH, NAT1, SSPN, CYB5A, PCLO, HOXC10, FBP1, ESRP1, CCN5, HOMER3, EFHD1, RPS6KA2, SPINK1, PCK1, PBLD, FAM13A, CRP, CITED2, GRB14, IL32, LRRC15,
ADGRG2, ZFPM2, RIN2, LDHA, PLA2G2A, HSPA13, TSPAN8, FABP1, ADIPOQ, KCNS3, CYP2A6, LPL, INA, ENPP1, RAB38, ZG16, RAB21, MS4A1, GULP1, CAV1, CAP1, PBX3, L1CAM, CAPN2, UGT2B15,
TUBB2B, SALL2, SEC24D, ARMC9, RAB9A, FRZB, HAT1, QPRT, CA2, BCAR3, MARCKS, AKR1C1, LTBP1, ITGBL1, NPY1R, MOCOS, ABHD6, CBS, LPAR1, MMP2

Down-regulated or lower (247):
CKM, CLU, HES1, SERPINB2, FGG, TOMM20, CD14, SAT1, TGM2, KRT15, PDLIM4, PUF60, SPRY1, GPM6B, SCEL, FOLR1, CNN3, LMO4, GFAP, SLC2A5, KRT6A, GRWD1, SLC7A1, TSC22D1, DSG3,
OAT, HBD, COQ8A, CXCL5, TM4SF1, MT1X, GLUL, KRT13, CHPT1, CD38, CEACAM8, NINJ1, SLC47A1, SATB2, PLAAT1, TSPAN5, NPC2, TNNT1, COXFA4L2, PGGHG, RUVBL2, S100A9, HLA-DPB1, PTPRN2, IFRD2,
ZBED2, FGFR3, AQP4, MAL, ZNF586, MBOAT7, SPRR3, PTN, RAD51C, CLDN10, CD151, S100A8, SPARCL1, CHST2, PI3, CXCL3, TPSAB1, CSNK1E, GTPBP8, RELB, NME4, NRCAM, TESC, TRIB2, MYL6B,
KCNN4, ZEB1, GMPR, PCDH9, CAMP, TRH, CIAO3, DLK1, INPP5F, BAG3, CHI3L2, TF, RBP1, HP, IGHMBP2, LCN2, YBX3, MUC5B, SERPINA3, NR2F1, CXCL8, TRIM29, GNAI1, EYA2, EFNB2,
NDRG4, SOX9, LGR5, ID4, FUCA1, PRKCA, ALAS2, CD34, AKAP12, TGM3, NDRG2, MSRB2, ADCY3, YME1L1, SLPI, MSMB, LEF1, GPER1, CHMP6, CD163, SFN, LTF, SERPINA1, A2M, MYBPC1,
SPRY2, CDC42EP4, UGCG, MAOB, FAM107A, ANPEP, RBM34, SOD2, MGP, GNG10, UBE2M, SIRT3, SLC1A3, KRT5, TACSTD2, ATP11B, PHLDA1, POSTN, TNFSF10, AK1, CDK5RAP3, MYL2, NEU1, CHMP4A, NCALD,
MYB, CD177, CYFIP1, KRT14, ZNF185, TRAF3IP2, CHL1, PFKL, MAMLD1, ADD3, SERPINF1, CTR9, SERPINB1, ARID4B, FABP7, GNA11, KRT16, SFTPD, EDNRA, LAMA3, DEFA4, TMPRSS11E, GPX1, EIF5, FCN1,
P3H2, CCL2, COL9A3, KCNJ16, SFRP1, KIF20A, S100A12, COG7, HLF, TTN, SEC14L2, RARRES1, PROM1, IFITM2, CRISP3, ALDH3A1, CRCT1, LGALS3, IGFBP2, FDXR, EMP1, AHI1, SMOX, PLPP3, PTX3,
HMGCS1, PDE8B, EFHD2, NUSAP1, SNCA, CCK, IGFBP4, CX3CL1, TPSB2, CA3, PITX1, SPRY4, POR, HOPX, CRNN, CHI3L1, IL1R2, PAGE4, PEG10, LTBP3, EPHB6, SERPINB3, ETV5, CST3, GPC3,
PLCB1, HACD1, FXR1, TBX3, SLC22A3, CXCL2, KLK11, CYP24A1, UBE2S, IL1RN, CAPN3, RSL1D1, GATA2, METRN, IGFBP6, KRT6B, TARBP1, LTA4H, SELENOP, MSLN, SCARA3, ALDH1A1
